# CPC004 HCC515 24H-cgp 57380-10.0

Organism: Homo sapiens
Source: Enrichr library LINCS L1000 Chem Pert
Set type: genes differentially expressed after treatment with a drug or compound
Resource: https://clue.io/

Up-regulated or higher (99):
AAMDC, ACTL7A, ADCY2, ADCYAP1, ADRA2A, ADRA2B, AGFG2, ALDH1L1, ALOX5AP, ANGPT2, ANP32A, AP2S1, ASRGL1, ATP6V0E1, BCR, BIRC3, BTBD2, BTF3P11, C2CD5, CCDC30, CCL25, CDH3, CDHR1, CEP76, CLCNKB,
COL8A2, CPD, CPSF4, CXCR5, CYP2W1, DCAF10, DECR2, DEFB1, DOCK6, DRD2, DYNC2LI1, EDA2R, EI24, ERLIN1, FAM234B, FERMT2, FTSJ1, GAPDH, GNAI3, GRID2, GRM4, HEY1, HMOX2, HUNK, HUS1,
INF2, ING1, INTS9, ITGA2, ITGA8, ITGB1BP1, ITGBL1, JUN, KAZN, KCNJ5, KDM3A, LY75, MAIP1, MAP2K2, MAPKBP1, MEIS3P1, MOG, MRM2, MT1G, MTMR7, MYCBP2, NBR1, NCR3, NEU2, NPR1,
NPR2, NSDHL, NSG2, PAX4, PIN1P1, PLCE1, PNP, POLR2I, RBPMS, RGS9, SLC27A3, SRCAP, SYK, TALDO1, TBC1D1, TCTN1, TGFBR2, TRIM13, XPO6, YME1L1, ZNF492, ZNF771, ZWILCH, ZWINT

Down-regulated or lower (113):
ABCC3 ADAMTS2 ADCY1 ADCY2 ADGRA2 AHNAK ALAD ALOX12 ALPK1 ANKRA2 ANXA5 AP1M2 API5 ARF1 ARFRP1 ARL1 ARL3 ARMC8 ARMH3 ARRB2 ART3 ASPH ASXL2 ATP6V1D ATP8B4
ATXN2L AURKA B4GALT3 BABAM2 BAMBI BCL11A BHLHE40 BTBD7 BTC CA14 CACNB1 CACYBP CADM4 CAPRIN1 CASKIN2 CAST CCDC33 CCDC40 CCDC81 CCND3 CDH4 CDKL3 CIAO3 CLN8 COL5A1
COLGALT2 CPNE6 CPOX CRB1 CREBL2 CRISP3 CRK DAXX DCAKD DCPS DEGS1 DEPDC5 DNAJC1 DOP1A DRD1 DSCC1 EED EGFR EIF4EBP1 ESS2 F11R FAM13A FAM215A FERMT2 FGFR2
FGFR3 FOLH1 FST GABRG2 GMIP GNA15 GNPDA1 GNRHR GOLGB1 GPD2 GTPBP4 GUCY1A2 HCN2 HDLBP HSD17B12 IDH2 IL16 KIF14 PHGDH PLEKHH3 PRKACA PSMB10 PTPRC RAB31 RASGRF1
RGS10 RPL39L RPN1 SPR STAT5B TFDP1 TGFBR2 TIMM17B TMEM267 TNFRSF4 XBP1 ZC2HC1C ZNF862
